Organism: Homo sapiens
Source: Harmonizome dataset CM4AI KOLF21J CRISPRi Gene Perturbation Atlas
Set type: gene perturbation
Association: gene-gene perturbation associations by differential expression of gene A following perturbation of gene B
Measurement: gene expression by RNA-seq

Increased expression (257):
PRB3, CD160, WNT3A, GPR151, BHLHE22, SLC4A9, PKD1L1, ADTRP, GJB4, GJB2, LMO1, LRRC53, SPINK6, SLC46A3, OAS2, ATP13A4, RS1, SLC22A16, NDRG1, GJA3, UPK3B, CD6, CSRP3, VWA5B2, SLC26A9,
PDE7B, FAM90A1, SIGLEC1, C8orf74, MISP, HBZ, PGBD4, CLEC14A, RSPH1, ITIH2, EPHB3, LEP, CCDC83, PRSS21, CPB2, PSCA, SLC39A4, GFI1, BRINP2, ADGB, TRPV5, ARSI, SFTPB, PTGER4, HCST,
C2orf80, MS4A15, TPH1, OR1R1, IRAG2, RAG2, GPX5, HBG2, ALX4, VN1R2, PLN, ELOVL3, KRT86, SPRR2G, FMOD, PNMA8B, H3-5, CIROZ, SPEGNB, TBC1D3I, CSP2, CD8B2, ACP7, OR52P1, CFAP107,
SPDYE9, CCDC198, ALPG, ABCC12, NHLH1, BDKRB1, EXOC3L4, PIWIL1, LSP1, LOC107986837, CBLN2, LIX1, CALCA, CCNG2, TNFRSF14, TUBA3E, TFPI, ATP2B3, RGS21, SFT2D1, GC, ZNF705D, OR7D2, CSAG3, MOV10L1,
ASIC4, GPR85, PTH, PGA5, SAA4, PCDHB11, CSTA, ISL1, IL19, PPP1R14C, PCDHA11, KLK2, ASTL, MUC7, SAMD5, PTPN22, TF, C2CD4B, ENTPD8, MAB21L3, TEX12, ADGRA1, BTNL9, PKHD1L1, DUOX2,
GOLGA6C, LAIR1, TMED6, CBX8, MRAP, SCNN1B, AGAP2, NKX6-3, ARHGAP40, CCNA1, MEPE, CNR2, CCDC70, SMPD1, SYT5, SRD5A2, VMO1, LGALS14, ALDH3A1, RIBC1, DMRT1, CRHBP, PRSS33, NT5C1A, GPR62,
DAW1, DND1, CTRB1, RGS8, TRIM7, PHACTR3, CCDC152, PRAP1, CMTM2, ASCL5, KIF12, WFDC10A, CEACAM20, MAPK11, STMND1, TEX38, GPR149, ACKR2, RERGL, ST18, LCP1, CETP, GALNT15, KCNH3, C14orf180,
KCNC2, TCF21, VPREB3, LRRC32, DCST1, NACA2, A3GALT2, MORC1, CD248, BBS5, TMOD1, KCNG1, PPAT, BPHL, DDA1, APC2, FANCC, CCNL1, HAPLN2, INAFM2, CMKLR2, PSMD2, MMP11, LRPAP1, GUCY1A2,
SEPTIN5, PSMB4, GLIPR1L2, KCNC1, OTOF, ATG10, TNFAIP2, ZNF248, RPL13A, MSL1, PPP1CA, ERAS, TICAM2, ARIH2, NSG1, MGME1, RASSF6, FAM133A, AASDHPPT, ENTREP1, FKBP15, ADAMTS1, POMP, EIF2B3, SOD2,
LSM4, DYNLT1, SLC35B4, BRPF1, ASAP3, HYAL2, ANKRD29, GLTP, SLC25A22, SLC66A1, GAS7, DMC1, ZFPM1, GTF3C3, PRR12, HAUS1, TMEM115, SDF4, CAT, VAPA, ERBIN, EZH2, TENT5C, DYDC1, RHOV,
ANKRD61, OR6A2, HSD3B7, POLE2, ATAD3C, MDGA1, NUDT17

Decreased expression (113):
ADAT3, FAM162B, SHISA7, CATSPER4, ZC3HAV1L, R3HDM4, PCDHA7, R3HDML, GABRD, LYST, SLC30A10, FAM24B, GNPTAB, STKLD1, CCDC27, TIPE3, RRN3, FCER1G, TTC29, C20orf204, CSTL1, HLA-DPA1, SPIN2B, SLC22A14, ANO3,
NWD1, KLC3, CCNI2, LOC105378220, HTR3E, ZNF519, SH3BGR, SIAE, NRIP3, NACAD, RHOB, ZBED8L, PTPRR, IL17RD, FRMD8, MRNIP, PLXNA4, PYM1, ING3, KANSL1, ATP2B2, TULP1, STARD9, ADAM11, ZNF33B,
ACCS, SLC7A8, CNBD2, UGP2, NAGS, DTNB, SIRT4, PKN2, CHL1, NODAL, NUDT15, NGF, TOP6BL, RNF25, DIP2C, ZSCAN29, IL32, ZNF175, GNL2, XPC, RNASE4, CA14, DAGLA, RPL38, MICAL3,
P4HA2, ZNF574, GFRA2, SRI, ZNF311, SCML1, NOXO1, KCNJ11, RALGDS, PPP1R13L, ZRANB1, QPCT, PLCE1, ZNG1F, ARFIP1, MMP28, SLC5A10, WNT4, TRAM1L1, DACT3, DENND2D, TGIF1, SPG21, NOXRED1, SNIP1,
VPS35L, DIO2, PCDH15, KIF5B, MLLT11, SLC49A4, PIBF1, EXPH5, SMC1A, CDAN1, EPAS1, BLTP3B, TUBA1C

Set: ABCD4
ATP-binding cassette, sub-family D (ALD), member 4. The protein encoded by this gene is a member of the superfamily of ATP-binding cassette (ABC) transporters. ABC proteins transport various molecules across extra- and intra-cellular membranes. ABC genes are divided into seven distinct subfamilies (ABC1, MDR/TAP, MRP, ALD, OABP, GCN20, White). This protein is a member of the ALD subfamily, which is involved in peroxisomal import of fatty acids and/or fatty acyl-CoAs in the organelle. All known peroxisomal ABC transporters are half transporters which require a partner half transporter molecule to form a functional homodimeric or heterodimeric transporter. The function of this peroxisomal membrane protein is unknown. However, it is speculated that it may function as a heterodimer for another peroxisomal ABC transporter and, therefore, may modify the adrenoleukodystrophy phenotype. It may also play a role in the process of peroxisome biogenesis. Alternative splicing results in at least two different transcript variants, one which is protein-coding and one which is probably not protein-coding. [provided by RefSeq, Jul 2008] (NCBI Entrez Gene Database, 5826)
